Organism: Rattus norvegicus
Source: Enrichr library DrugMatrix
Set type: genes differentially expressed in rat or human cells and tissues after a compound
Resource: https://ntp.niehs.nih.gov/drugmatrix/

Up-regulated or higher (313):
Puf60, Rest, Mrps25, Rps11, Copb2, Ppp1r14c, Slc7a6, Atp5mc1, Hspb8, Fabp4, Fhl2, Dram2, Tcp11l2, Hadh, Serping1, Oxa1l, Trak2, Rpl32, Nudt4, Ndufs7, Ndufa10l1, Npm1, Ppp1r18, Clic5, Mmp2,
Fh, Flna, Wbp2, Tmem38a, Tnfrsf12a, Sycn, Nptxr, Uqcc2, Anxa5, Ccr5, Gda, Degs1, Clu, Naxe, Fkbp1a, Rps6, Tprg1l, Adra2b, Rpl12, Ehd2, Pkig, Schip1, Lmcd1, Map3k12, Rnaset2,
Slpi, Eln, Acadvl, Tmem212, Psma1, Cd36, Smtn, Ltbp4, Cox7a2l, Ywhag, Coq10a, Prdx2, Slc25a4, Aoc3, Sptbn1, Fgl2, S100a4, Mfap5, Gnb1, Lmod2, Hipk2, Rab3a, Mybpc3, Rps17, Kdelr1,
Ndufs2, Apoe, Ybx1, Nsa2, RT1-Da, Kcnk3, Mbd3, Rpl6, Cavin2, Ypel3, Arf5, Plxnb1, Ppp1ca, Penk, Rps15, Pcsk6, Hipk1, Akt2, Pdk4, Sln, Tcea3, Tsc22d1, Isg20l1, Selenop, Tmem82,
Lamp1, Sparc, Psmd11, Brd2, Fgf9, Grn, Dazap1, Numb, Bnip1, Ptp4a3, Slc4a3, Btf3, Pts, Napg, Ccn2, Hacd1, Tpsb2, Xirp1, Ckm, Arl1, Cavin3, Ucp2, Alpk3, Baz1b, Eif5,
Nlgn2, R3hdm2, Ddx1, Pacsin3, Tmem134, Vps29, Lrrc41, Desi2, Hspa8, Rpl29, Phlda3, Copz1, Tns1, Ugp2, Lgals1, Col5a3, Bsg, Chrna1, Cmbl, Bach1, Isoc2b, Fmc1, Pdk1, Orm1, Cyp4b1,
Csrp1, Isca2, Trim72, Ankrd9, Anapc2, Ucp1, Adamtsl4, Tst, Rrad, Gadd45a, Lix1l, Arhgap8, Herpud1, Numa1, S100a1, Popdc2, Arhgap21, Sdhb, Nedd8, Mrps5, Samm50, Mims1, Timp4, Dhrs1, Lgals3bp,
Nudt3, Spink8, Jup, Etfb, Acads, Septin2, Higd2a, Nedd4, Csrp3, Hhatl, Lyz2, Mtor, Idh3g, Lrp1, Ptgis, Stmp1, Eef1g, Map2k5, Pkp2, C20h6orf136, Rarres2, Myh9, Npc2, Col5a1, Nrbp2,
Hadhb, Sgta, Dcx, Tln1, Tnni3, Phldb1, Arrdc2, Itgb1bp2, Hpn, Cd63, Crat, Psmd3, Apobec1, Pth2r, Cdh13, Tuba1b, Col6a3, Ewsr1, Postn, Eef1b2, Gpx3, Phospho1, Btbd2, Cdkn1a, Rab8b,
Timp2, Dapk1, Isca1, Zeb1, Prph, Cisd3, Cavin1, Nipsnap1, Wbp1l, Plekhf1, Scn7a, Sumo3, Plekha1, Asic3, Git2, Lamtor1, Ctdsp1, Tob2, Cope, Coa5, Pnpla2, Sesn1, Gypc, Rps3a, Vim,
Acta1, Hmga2, Ndufb8, Irf7, Atp5f1d, Ppp1cc, Lrrfip2, Sars1, Agl, Gatad2b, Golga4, Atp5mf, Col6a1, Pcsk7, Clic2, Khk, Cryab, Acta2, Shank3, Dennd5a, Tpt1, Cops9, Abra, Psmc4, Obscn,
Ldhb, Copz2, Rai14, Eif4a1, Rbpms, Pmvk, Isyna1, Akr1a1, Sae1, Trim63, Rpl39, Ccdc12, Id3, Abcc6, Pln, Resf1, Maf1, Rpl10, Cox17, C18h18orf32, Pecr, Rpl10a, Entpd2, Cidea, Rtn2,
RGD1561181, Trim28, Ppp2ca, Cox6a2, Rangrf, Srsf5, Grik5, Psmb3, Plec, Tpm1, Fech, Per1, Adra1b

Down-regulated or lower (286):
Acaa2, Acadl, Acadm, Acot13, Acss2, Actr10, Adprhl1, Afg3l2, Auh, Akt1, Alkbh3, Ankrd10, Ankrd13c, Anp32e, Ap1s2, Ap2m1, Apln, Apoo, Araf, Arf4, Arid2, Arl2bp, Arl6ip5, Arl8b, Atp1b1,
Atp2b1, Atp5f1a, Atp5f1c, Atp5mc2, Atp5mc3, Atp6ap2, Babam2, Bag2, Bckdk, Bpnt1, Btbd1, Btg2, Bzw2, C1qbp, Calm2, Casq2, Cav1, Ccdc141, Ccnd2, Ccng1, Cd74, Cdc42, Cdc50a, Cfap20, Chmp5,
Chpt1, Chst10, Churc1, Ciao2b, Ciapin1, Cisd1, Clcn1, Clpx, Cops2, Coq3, Cox5a, Cox8b, Cpt1b, Cr1l, Cs, Csde1, Cul3, Cxxc5, Dcn, Ddx6, Depp1, Dhrs11, Dlat, Dnpep, Dock9,
Dsp, Dstn, Dusp3, Dusp7, Dync1i2, Dyrk2, Fam111a, Fhl1, Fos, Fth1, Fundc1, G0s2, G3bp2, Gabarap, Galnt2, Gbe1, Gclm, Gja1, Glul, Gnao1, Gpc1, Gtf2h5, Guk1, Hibadh, Hk1,
Hltf, Hmgn1, Hmgn3, Hnrnpk, Hprt1, Hrg, Hsbp1, Hspb6, Hspe1, Ibsp, Immt, Inpp5a, Irf2bpl, Itga7, Itpa, Kcnt1, Kgd4, Kiaa1191, Klf4, Klf6, Klhl41, Kmt2b, Kmt5a, Ldb3, Ldha,
Ldhal1, Lman1, LOC120102456, LOC690109, Lrpprc, Ltap1, Lypla2, Man1c1, Manf, Marcks, Mdh2, Mfn2, Mlip, Mphosph8, Mrfap1, Mrpl28, Mrpl41, Mrpl43, Mrpl45, Mrps16, Mrps23, Mrps30, Mrps33, Mrps35, Mrps7,
Msl2, Mtmr2, Myl3, Ndel1, Ndufa3, Ndufa5, Ndufaf8, Ndufb10, Ndufb11, Ndufb5, Ndufb7, Nek7, Nexn, Nfe2l2, Nfib, Nme2, Nnt, Nudt7, Ola1, Osbpl9, Otud4, Pabir1, Pacc1, Palm2akap2, Park7,
Pcbp1, Pcca, Pgam1, Pgap6, Pgk1, Phlda1, Plpbp, Plpp3, Pmpca, Ppargc1a, Ppfibp1, Ppif, Ppp1cb, Ppp1r3c, Prkar2a, Psma5, Psma6, Psmc1, Psmd2, Ptcd3, Ptpn11, Qki, Rab5if, Rab6a, Rack1,
Rbbp7, Rbis, Rbm8a, Rbpms2, Rere, Retreg1, Retsat, RGD1564906, Rin2, Rnase4, Rpl23, Rps10, Rps20, Rps8, Rpsa, S100a16, Sdcbp, Sdhd, Secisbp2l, Selenof, Sert1, Sh3bgr, Slc38a2, Slc4a1ap, Smad5,
Smurf2, Snrnp27, Snrpel1, Snw1, Sod1, Son, Sorbs1, Sorbs2, Spop, St3gal6, Stard7, Stt3b, Sub1, Dst, Sypl1, Tacr1, Tagln2, Tcf4, Tcp1, Thada, Timm10, Timm23, Tle5, Tmed9, Tmem11,
Tmem14c, Tmem167b, Tmem65, Tmod3, Top1, Tpd52l1, Trappc13, Tsc22d4, Tsen34, Tspan12, Tspan3, Txn1, Txnip, Uba2, Ube2b, Ube2j2, Ubl3, Uqcrc2, Uqcrh, Urod, Usp14, Vdac2, Vdac3, Vegfa, Vezf1,
Vps51, Wdr1, Wdr13, Wsb2, Xpo7, Ybx3, Ywhah, Zbtb7a, Zfand6, Zfp36l1, Zfp410

Set: Digitoxin-2.75 mg/kg in Corn Oil-Rat-Heart-3d
